Organism: Homo sapiens
Source: Harmonizome dataset Tahoe Therapeutics Tahoe 100M Perturbation Atlas
Set type: drug perturbation
Association: gene-drug perturbation associations by differential expression of gene following drug perturbation
Measurement: gene expression by RNA-seq

Increased expression (100):
- EEF2 (eukaryotic translation elongation factor 2)
- ITGA6 (integrin subunit alpha 6)
- SLC12A2 (solute carrier family 12 member 2)
- DSPP (dentin sialophosphoprotein)
- PABPC1 (poly(A) binding protein cytoplasmic 1)
- EZR (ezrin)
- CEMIP (cell migration inducing hyaluronidase 1)
- SPTBN1 (spectrin beta, non-erythrocytic 1)
- LMO7 (LIM domain 7)
- MUC6 (mucin 6, oligomeric mucus/gel-forming (gene/pseudogene))
- VEGFA (vascular endothelial growth factor A)
- HSP90AB1 (heat shock protein 90 alpha family class B member 1)
- RACK1 (receptor for activated C kinase 1)
- HNRNPA1 (heterogeneous nuclear ribonucleoprotein A1)
- ANXA1 (annexin A1)
- GPHN (gephyrin)
- HNRNPA2B1 (heterogeneous nuclear ribonucleoprotein A2/B1)
- FOS (Fos proto-oncogene, AP-1 transcription factor subunit)
- DDIT4 (DNA damage inducible transcript 4)
- LOC102724023 (glutamine amidotransferase class 1 domain containing 3B)
- RPL3 (ribosomal protein L3)
- FAT1 (FAT atypical cadherin 1)
- PIGR (polymeric immunoglobulin receptor)
- AREG (amphiregulin)
- MYH9 (myosin heavy chain 9)
- CSNK1A1 (casein kinase 1 alpha 1)
- ANKRD11 (ankyrin repeat domain 11)
- USP6NL (USP6 N-terminal like)
- EPCAM (epithelial cell adhesion molecule)
- HSPD1 (heat shock protein family D (Hsp60) member 1)
- AFF1 (ALF transcription elongation factor 1)
- LRBA (LPS responsive beige-like anchor protein)
- TPM3 (tropomyosin 3)
- SRRM2 (serine/arginine repetitive matrix 2)
- HNRNPU (heterogeneous nuclear ribonucleoprotein U)
- P4HA1 (prolyl 4-hydroxylase subunit alpha 1)
- TXNIP (thioredoxin interacting protein)
- ITPR2 (inositol 1,4,5-trisphosphate receptor type 2)
- KIF5B (kinesin family member 5B)
- APLP2 (amyloid beta precursor like protein 2)
- TNFRSF21 (TNF receptor superfamily member 21)
- PCM1 (pericentriolar material 1)
- HNRNPH1 (heterogeneous nuclear ribonucleoprotein H1)
- PCBP2 (poly(rC) binding protein 2)
- MLEC (malectin)
- HSPA9 (heat shock protein family A (Hsp70) member 9)
- HNRNPC (heterogeneous nuclear ribonucleoprotein C)
- RALGAPA2 (Ral GTPase activating protein catalytic subunit alpha 2)
- YBX1 (Y-box binding protein 1)
- RBM39 (RNA binding motif protein 39)
- KTN1 (kinectin 1)
- HUWE1 (HECT, UBA and WWE domain containing E3 ubiquitin protein ligase 1)
- SLC7A11 (solute carrier family 7 member 11)
- DNAJC5 (DnaJ heat shock protein family (Hsp40) member C5)
- TIPARP (TCDD inducible poly(ADP-ribose) polymerase)
- AFDN (afadin, adherens junction formation factor)
- FNBP1L (formin binding protein 1 like)
- NPM1 (nucleophosmin 1)
- PDZD8 (PDZ domain containing 8)
- HSPA8 (heat shock protein family A (Hsp70) member 8)
- EMP1 (epithelial membrane protein 1)
- EIF3A (eukaryotic translation initiation factor 3 subunit A)
- XPO1 (exportin 1)
- JUN (Jun proto-oncogene, AP-1 transcription factor subunit)
- PPP1R15A (protein phosphatase 1 regulatory subunit 15A)
- VMP1 (vacuole membrane protein 1)
- CCNL1 (cyclin L1)
- TRIM2 (tripartite motif containing 2)
- MUC13 (mucin 13, cell surface associated)
- PRRC2C (proline rich coiled-coil 2C)
- ANXA11 (annexin A11)
- SF3B1 (splicing factor 3b subunit 1)
- DSCAM (DS cell adhesion molecule)
- TMBIM6 (transmembrane BAX inhibitor motif containing 6)
- GARS1 (glycyl-tRNA synthetase 1)
- MYO5B (myosin VB)
- ZNF638 (zinc finger protein 638)
- ENO1 (enolase 1)
- ALCAM (activated leukocyte cell adhesion molecule)
- CNOT1 (CCR4-NOT transcription complex subunit 1)
- PSAT1 (phosphoserine aminotransferase 1)
- CADPS (calcium dependent secretion activator)
- NFAT5 (nuclear factor of activated T cells 5)
- WAC (WW domain containing adaptor with coiled-coil)
- NUMA1 (nuclear mitotic apparatus protein 1)
- EIF1 (eukaryotic translation initiation factor 1)
- ATF4 (activating transcription factor 4)
- RAB3GAP1 (RAB3 GTPase activating protein catalytic subunit 1)
- PTEN (phosphatase and tensin homolog)
- EREG (epiregulin)
- ADAM10 (ADAM metallopeptidase domain 10)
- CTBP2 (C-terminal binding protein 2)
- GFPT1 (glutamine--fructose-6-phosphate transaminase 1)
- NCOR1 (nuclear receptor corepressor 1)
- EIF4B (eukaryotic translation initiation factor 4B)
- RHPN2 (rhophilin Rho GTPase binding protein 2)
- KMT2E (lysine methyltransferase 2E (inactive))
- TOP2B (DNA topoisomerase II beta)
- TBC1D5 (TBC1 domain family member 5)
- CALR (calreticulin)

Decreased expression (100):
- NPSR1 (neuropeptide S receptor 1)
- HSP90B1 (heat shock protein 90 beta family member 1)
- GAPDH (glyceraldehyde-3-phosphate dehydrogenase)
- CD55 (CD55 molecule (Cromer blood group))
- TMSB10 (thymosin beta 10)
- ANTXR2 (ANTXR cell adhesion molecule 2)
- HSPA5 (heat shock protein family A (Hsp70) member 5)
- PTMA (prothymosin alpha)
- TPT1 (tumor protein, translationally-controlled 1)
- PRSS3 (serine protease 3)
- ACTG1 (actin gamma 1)
- RPS24 (ribosomal protein S24)
- AGR2 (anterior gradient 2, protein disulphide isomerase family member)
- MDM2 (MDM2 proto-oncogene)
- RPLP1 (ribosomal protein lateral stalk subunit P1)
- FLNB (filamin B)
- HSP90AA1 (heat shock protein 90 alpha family class A member 1)
- SLC35F3 (solute carrier family 35 member F3)
- ITGA2 (integrin subunit alpha 2)
- FERMT1 (FERM domain containing kindlin 1)
- BTBD9 (BTB domain containing 9)
- DCBLD2 (discoidin, CUB and LCCL domain containing 2)
- HMGB1 (high mobility group box 1)
- H1-0 (H1.0 linker histone)
- GBE1 (1,4-alpha-glucan branching enzyme 1)
- ITGB4 (integrin subunit beta 4)
- ARHGAP6 (Rho GTPase activating protein 6)
- ANXA2 (annexin A2)
- IER3 (immediate early response 3)
- PTPRR (protein tyrosine phosphatase receptor type R)
- IGFL2 (IGF like family member 2)
- RPL34 (ribosomal protein L34)
- F3 (coagulation factor III, tissue factor)
- TNS4 (tensin 4)
- BTG1 (BTG anti-proliferation factor 1)
- GPRC5A (G protein-coupled receptor class C group 5 member A)
- GREB1L (GREB1 like retinoic acid receptor coactivator)
- RNF217 (ring finger protein 217)
- FOXO1 (forkhead box O1)
- MUC17 (mucin 17, cell surface associated)
- RPL9 (ribosomal protein L9)
- MON2 (MON2 regulator of endosome-to-Golgi trafficking)
- SEMA4B (semaphorin 4B)
- PALLD (palladin, cytoskeletal associated protein)
- PITPNC1 (phosphatidylinositol transfer protein cytoplasmic 1)
- PSD3 (pleckstrin and Sec7 domain containing 3)
- RPS21 (ribosomal protein S21)
- LAMA4 (laminin subunit alpha 4)
- RAP1B (RAP1B, member of RAS oncogene family)
- RPS6 (ribosomal protein S6)
- TMEM165 (transmembrane protein 165)
- RPLP2 (ribosomal protein lateral stalk subunit P2)
- S100A10 (S100 calcium binding protein A10)
- TNFAIP8 (TNF alpha induced protein 8)
- TAS2R14 (taste 2 receptor member 14)
- RPS20 (ribosomal protein S20)
- MYO1E (myosin IE)
- TFF1 (trefoil factor 1)
- FRMD5 (FERM domain containing 5)
- RIN2 (Ras and Rab interactor 2)
- S100A6 (S100 calcium binding protein A6)
- PLAUR (plasminogen activator, urokinase receptor)
- SEC24D (SEC24 homolog D, COPII component)
- GCC2 (GRIP and coiled-coil domain containing 2)
- TUBB4B (tubulin beta 4B class IVb)
- RPL26 (ribosomal protein L26)
- AP3B1 (adaptor related protein complex 3 subunit beta 1)
- PTPRB (protein tyrosine phosphatase receptor type B)
- RPL35A (ribosomal protein L35a)
- GNB1 (G protein subunit beta 1)
- LOC112694756 (uncharaterized LOC112694756)
- SEC22A (SEC22 homolog A, vesicle trafficking protein)
- CYP3A5 (cytochrome P450 family 3 subfamily A member 5)
- RPL35 (ribosomal protein L35)
- RPL38 (ribosomal protein L38)
- ST3GAL1 (ST3 beta-galactoside alpha-2,3-sialyltransferase 1)
- RPL39 (ribosomal protein L39)
- SLCO1B3 (solute carrier organic anion transporter family member 1B3)
- GRIN2B (glutamate ionotropic receptor NMDA type subunit 2B)
- CAB39 (calcium binding protein 39)
- SOX4 (SRY-box transcription factor 4)
- ARF1 (ARF GTPase 1)
- WLS (Wnt ligand secretion mediator)
- ICA1 (islet cell autoantigen 1)
- NDFIP1 (Nedd4 family interacting protein 1)
- HMGA1 (high mobility group AT-hook 1)
- ANKRD10 (ankyrin repeat domain 10)
- RREB1 (ras responsive element binding protein 1)
- WASF2 (WASP family member 2)
- TMEM45B (transmembrane protein 45B)
- ZNF33A (zinc finger protein 33A)
- KLK10 (kallikrein related peptidase 10)
- KIAA1217 (KIAA1217)
- KLF5 (KLF transcription factor 5)
- ARHGAP32 (Rho GTPase activating protein 32)
- B4GALNT3 (beta-1,4-N-acetyl-galactosaminyltransferase 3)
- RPL28 (ribosomal protein L28)
- AP2B1 (adaptor related protein complex 2 subunit beta 1)
- SEC31A (SEC31 homolog A, COPII component)
- EGFR (epidermal growth factor receptor)

Gene list: Citalopram (hydrobromide)_LS 180
Citalopram (hydrobromide) perturbation in LS 180 cell line (Tahoe Therapeutics)
